Gene list: Hmsc ob tert cd primary, PMC6139702 (Table2)
Species: Homo sapiens
Database: Enrichr library Table Mining of CRISPR Studies
Study: PMC6139702
Set type: hits from tables of published CRISPR screens

Genes (40):
ADGRE5, ALPL, BMP4, BST2, CD109, CD164, CD24, CD44, CD82, CD9, CLEC3B, COL18A1, COL3A1, COL4A5, COL7A1, COL8A2, CTHRC1, EPHA2, FBN2, HSPG2, ICAM1, ICAM2, IFIT1, IGF2, IL1R1,
ITGA7, ITGB3, MFAP5, NECTIN2, OAS1, OAS3, PDGFA, PLOD2, POSTN, SCARB1, SGCD, TGFB2, THY1, TNFRSF1B, WWOX
